# GSK3A_knockdown_207_GDS4305

Organism: Homo sapiens
Source: Enrichr library Kinase Perturbations from GEO
Set type: genes differentially expressed after knockdown, knockout, mutation or overexpression of the named gene
Resource: http://www.ncbi.nlm.nih.gov/geo/

Up-regulated or higher (300):
ACAN, ACRV1, ACSM1, ADAMTS6, ADGRE5, ADH5, ADRA1A, AIF1, AJAP1, AKAP13, ALDH9A1, ANKRD6, ANXA3, ANXA9, AP1S2, AP4S1, APC, APCS, APPBP2, ARL2BP, ARMH3, ARNT, ATP6AP1, ATP6AP2, ATP6V1D,
ATP6V1E1, B2M, BCL2L13, BECN1, BEST1, BMP7, BTN2A1, C11orf16, CA9, CAPG, CAVIN2, CBLN1, CCR2, CD40, CD53, CD58, CDC5L, CDH22, CELF1, CERS2, CHMP2B, CHMP3, CHST3, CLCN3, CLCN6,
CLDN1, CMPK1, CNOT8, CNTNAP1, COPS7A, CPD, CRTC3, CRYBG1, CSNK1D, CST1, CTSS, CXCR5, CYB5R3, CYP2C9, DAZAP2, DCAF7, DCPH1, DGKB, DLEC1, DMRTB1, DNAJC6, DNMT3L, DOK5, DPYSL2, DYNC1H1,
DYNLT1, ELL2, EMC3, EN1, EPB41L4A-AS2, EPOR, ERC1, ERCC5, EXOC7, F8A1, FAM215A, FASTK, FBXL7, FOXJ2, GABARAPL2, GALNT7, GAP43, GAPDHP66, GDF15, GDPD5, GGA3, GLG1, GNAO1, GNAS, GPR32,
GRHL2, GRIK1, GSTA3, GYG1, H1-5, H2AC15, HCLS1, HDHD5, HEXB, HIF1A, HIGD2A, HNMT, HOXB8, HOXD12, HPSE2, HRC, HRK, HSD17B10, HSD17B4, HTN1, HUWE1, IFNA1, IFNG, IGF1, IL10RB,
IL13RA1, IL1R1, IL1RN, IL33, IL9, INPPL1, IST1, ITGB4, ITM2B, ITPK1, KDELR1, KIAA0408, KLK13, KRT19P2, LAMA4, LAMTOR5, LAPTM5, LECT2, LEPROTL1, LGALS3, LIN7B, LOC647070, LOX, LY96, MACF1,
MADD, MAGI1, MAPRE3, MBNL2, MC3R, MEPE, MGST2, MME, MPC2, MTCH1, MX2, MYL12B, MYO7B, NCOA6, NEB, NECTIN3, NID1, NOTCH2, NPPC, NPY2R, NR4A3, NR5A1, NRIP2, NRSN2, OSBPL10,
OTOF, PARG, PBX3, PCDHGB5, PDHX, PDIA2, PECR, PFKFB3, PI4KB, PIGC, PLEKHA5, PLEKHO2, PLIN2, PNMA1, POR, POU2F2, PPY2P, PRMT2, PSMB10, PSMD4, PTPN21, PTPRC, RAB22A, RABEP2, RABGAP1,
RABGAP1L, RAC1, RASSF9, RBM47, RBPMS, RC3H2, RDX, REG1CP, RERE, RET, RGS10, RHOQ, RNF103, RNF11, RPS27L, RRAGC, RTN4, RUBCN, S100A4, SAMD4A, SCN10A, SCN11A, SDHC, SDK2, SEC14L1,
SELE, SEMA4G, SEMA6A, SEPTIN4, SETD5, SF3B1, SH3GLB1, SKAP2, SLC12A1, SLC14A2, SLC31A2, SLC4A1AP, SLC9A1, SMPDL3A, SNX4, SP140, SPG21, SPINK1, SPRED2, SPRR3, SRD5A1, SRPX2, ST3GAL1, STAT6, STATH,
STX2, STX4, STX6, SULT1A1, SULT1C2, SYNGR2, SYT12, TANK, TAPBP, TFEB, TFG, TFPT, TH, THRB, THY1, TIMP3, TM6SF2, TMBIM6, TMT1A, TMX4, TNFSF10, TRAF1, TRANK1, TRAPPC4, TRIM10,
TRIM14, TRIM15, TRIM2, TRPM1, TSEN34, TTC22, TTTY2, TUSC3, UBE2B, UBE2Q1, USP9X, UVRAG, VAPA, VAX2, VPS37C, VTI1B, WASF2, WDR44, WDR45B, WNT5B, YME1L1, ZNF365, ZNF391, ZNF614, ZSWIM8

Down-regulated or lower (300):
AATF, ABCB1, ABCE1, ABHD6, ABO, ACADVL, AGTR1, AIMP1, AKAP1, ANAPC1, ANKS1A, APOC1, APOOL, AQP9, ASAP1-IT1, ATF1, ATP5F1A, ATP5MC1, ATP6V0A1, BCAP29, BCCIP, BUB3, CAMTA1, CCT6A, CD6,
CDC34, CDH13, CDH8, CDK10, CEACAM6, CELP, CEP131, CETP, CFAP298, CFTR, CHST10, CNGA1, CNOT2, COL4A6, COLEC10, COX6A1, COXFA4, CPA1, CRKL, CSPG5, CTXND1, CUL3, CUX2, CYP1A2, DCBLD2,
DDB1, DDX10, DDX19A, DDX27, DDX31, DDX42, DESI1, DKC1, DMP1, DNAJC2, DPH2, EAF2, EDNRA, EEF1E1, EFNA1, EHBP1L1, EIF3K, ELAC2, EPB41L2, ERBB3, ESRRA, FAM135A, FAM86C1P, FBL, FETUB,
FLI1, FOLH1, GABRP, GALNT2, GAR1, GAREM1, GART, GATA3, GCGR, GDAP1, GK2, GLRA3, GNAT1, GNG11, GPATCH1, GPS1, GRIN2D, HAUS3, HAUS5, HDAC2, HDDC2, HEATR1, HEPH, HHEX, HMOX2,
HNRNPA0, HNRNPUL2, HS3ST1, HTR3B, HYPK, IBA57, IBTK, ICE1, IGLV6-57, INPP4B, INVS, IQCB1, IQCK, ITGBL1, JADE3, KANK1, KCNIP1, KCNJ8, KCTD15, KDM5C, KIAA0485, KIF1C, KLF12, KLRC4, KMT2B,
KPNA1, KRT13, LAMC3, LATS1, LDHB, LIMCH1, LINC00474, LOC284244, LOC51145, LUZP2, LY6G6E, MAGEB1, MAGOH, MAML3, MAP2K7, MAP3K4, MARCKSL1, MBD3, MCCC2, MCPH1, MEAF6, MED31, MEN1, MERTK, METTL5,
METTL8, MEX3D, MMP16, MRPL12, MRPL15, MRPL40, MRPL58, MT1G, MTNR1A, MTRR, MYBBP1A, MYOT, NAA10, NALF2, NARS2, NCK1, NEFL, NFE2, NHP2, NOC2L, NOC3L, NOL7, NOL9, NPFF, NR2F2,
NR2F6, NRCAM, NSUN5, NUBP2, NUDT3, NUP62CL, OPA1, OR2J3, OR7A10, PAK6, PAPPA2, PATZ1, PBX1, PDCD11, PDE12, PDPN, PER2, PES1, PEX10, PHB1, PIGH, PLG, PNO1, POLD2, POLDIP2,
POLR1B, POLR1C, POLR1G, POLR2H, POLR3G, PPID, PPP2R3A, PPRC1, PRLR, PRMT3, PRPF8, PRR5L, PSMG1, PTCD3, PTDSS1, PTPRB, PTRH2, PUS1, PUS7, PVR, RABEP1, RASGRP2, RCE1, REPS1, RHAG,
RITA1, RNLS, RORC, RPE65, RPL41, RSU1, RTRAF, S100A7, SART1, SCAF11, SEMA4D, SLC16A1, SLC27A2, SLC7A6, SLC9A2, SLTM, SNED1, SNPH, SNU13, SPCS1, SPI1, SPRY2, SRP72, SSBP1, ST6GAL1,
STK17A, SVEP1, TAP2, TAS2R14, TBC1D8B, TBX3, TBXA2R, TCF3, TERF1, TFAP2A, THAP12, THOC5, TJP1, TJP3, TMEM35A, TMX2, TNNT2, TNS1, TOMM70, TRIM27, TRMU, TRPC5, TRRAP, TSFM, TSR3,
TTC27, TTTY15, TWNK, UBA2, UBA5, UBD, UBR4, UCHL3, USP14, WDR18, WRN, YLPM1, YTHDF1, ZBTB7A, ZC3H15, ZNF195, ZNF202, ZNF26, ZNF324B, ZNF407, ZNF639, ZNF674, ZNF750, ZNF835, ZSCAN18

Study: GDS4305
